Organism: Homo sapiens
Source: CM4AI KOLF21J CRISPRi Gene Perturbation Atlas, Harmonizome

Up-regulated genes (235):
SPDEF, FANCL, FAM151A, HTR3E, TAGAP, MKRN2OS, ANKRD55, RAX, IL4I1, TK1, NPIPB15, TMEM89, PSRC1, NFAM1, FGR, CRYGN, PCDHGA7, TNFRSF1B, CMTM2, GPD1, SCN2B, ATXN1L, IRF8, APBB1IP, PDE7B,
DDX4, FXYD2, CCDC27, GBX1, GRM6, ASB12, BHLHA9, IRX5, IRAG2, STAT2, HBG1, CAGE1, CSPG4, NT5DC4, SIAH3, S100A1, SLC9C2, C18orf63, EPPIN, OR2B6, NKD1, PLA2G2C, RIBC1, KIFC2, LOXL4,
ADAM29, XAF1, SERPINA3, AGA, TMPRSS7, KLHL1, PCSK9, ENTPD3, ANKRD7, MAST3, HTR1B, DNAJB13, KCNN4, GALNT15, HAMP, CABP4, C9orf43, SHISA8, ALDH9A1, CNTNAP4, AGR2, HNF1A, MTNAP1, PRR29, VSIG10L2,
GARIN2, FAM131C, POU3F2, DPEP1, NOL6, MRPL54, ASCL2, ACSS1, LAIR1, MINAR2, LRRC49, TFE3, TTC22, PPBP, B4GALT6, TMOD4, MYRFL, CPSF1, CAMK2B, USE1, OR10A2, NTRK1, COX6A2, ATP13A4, PLCB1,
SIRPD, AADACL3, RPP25, SRGN, ZNF33B, SLC15A5, IL13, ANKRD30A, CD163, EQTN, NEU4, PDXK, RBM11, KHDC1L, BDKRB2, GPRASP3, KCTD9, AIPL1, GFAP, GSTT4, POF1B, SECTM1, DHH, TNNI1, OR2AT4,
USP17L2, B3GALT2, NCKIPSD, NPIPA8, ABCC11, GATA2, PTGER3, ZNF721, DES, SLC28A2, CCDC91, PLEKHJ1, SULT2A1, DHRS2, SIDT1, FIMP1, SNF8, PSMA8, DND1, MINDY4B, NOBOX, MSL1, ISLR2, DGKA, ELOVL1,
PRH2, FAM216B, TRIM77, BMP5, TMPRSS11D, ABHD1, ROPN1B, HLA-DQA1, CYP26B1, GCM1, PIWIL3, ABHD11, PRODH2, ABT1, CEACAM1, TMEM204, DNAH14, GATAD2B, EMP1, PIK3C2G, SIM1, PCDHB6, SPINK4, MIMS1, LARP4B,
OR2B11, CELA3A, GSTA1, GGACT, TMPRSS4, FGL2, FAM163A, BPI, PIK3R2, IL10RA, TEX29, REM2, TRIM7, GJD4, RFX2, YIF1B, H4C14, MYMK, CD27, KCNA4, TGM1, LPA, PRSS22, SMCO1, TMPRSS11A,
KCNJ2, AKAP19, RHCE, FAM177B, DSPP, RTL8B, MIEF1, AADACL4, EDA, ANGPTL6, ADIG, DLK1, LGALS9B, LRRC24, SOST, KCNK3, CCR3, CD300LG, RNF113B, AMN, PLEKHF2, HMGCR, SLC6A18, BTN3A1, SLC46A3,
TYW1B, CDCP2, RAMP3, ADH1A, SAMD12, MAD1L1, MCCD1, ARHGEF18, DNAH8, ZNF808

Silenced gene: FBXO27
